Organism: Homo sapiens
Source: Enrichr library Disease Perturbations from GEO
Set type: genes differentially expressed in disease samples or models against controls
Resource: http://www.ncbi.nlm.nih.gov/geo/

Up-regulated or higher (304):
PLPP5, CALHM6, CEP170B, LOC100289251, OR7D2, ABHD13, PDK1, ATP1B1, NFKBIA, FCRL1, G0S2, RPS26, ORM1, APOBEC3A, RGS1, LOC100287628, NRG1, RAB34, CBLN3, LOC100133862, AQP9, SERPINB9P1, NMUR2, KCNH8, ZNF285,
SGK1, IGLV1-36, IGKV4-1, CXCL10, USP44, DDX17, JCHAIN, LOC100287927, HBG2, DUSP4, IGLL3P, LOC100506312, TCEAL4, PSPH, HBQ1, NFKBIZ, LOC100507492, LOC100288781, ASGR2, IGHV3-48, NEXN, SOCS3, CLEC12B, CD248, PKIA,
HEMGN, PDZK1IP1, CXCR4, TMEM263, SAMD12, IL4R, PTGFRN, FHL2, CDC42, JUN, TUBA1A, FAM85A, ZNF300, GBP2, LOC100510649, LEF1-AS1, GASK1B, C9orf72, GYPB, FLJ44896, DSC2, OSM, ADTRP, TCL1B, LOC100996286,
PALM2AKAP2, C1QB, LINC00537, SCN3A, YOD1, HLA-DRB3, LINC01215, NT5E, PLCL1, STAT1, LOC100505697, ASAP1-IT1, GPR82, LOC100506935, NELL2, TRIM6, ZC3H12D, GSTM2, SASH1, CRTAM, LOC652493, ZNG1F, PTPRK, TCL1A, ABCB4,
FAAH2, SCO2, LYZ, LOC101929897, ERV3-2, CXCL2, SELENBP1, PARP9, GNG10, PLD6, NFE2L3, SERPING1, BACH2, EIF4E3, RASA4, LOC100128343, FOSB, CEP55, MYL5, S100B, NR4A2, DSP, PIM3, GBP1, N4BP2,
RAD23B, LGALS2, CLEC5A, CXCL1, CYP27A1, SIGLEC1, CYFIP1, GBP4, CACNA1A, MAL, HBD, FCGR1CP, IGHG3, CDC42EP3, IGHG2, CLEC1B, OR52K3P, JUP, ANXA3, IGKV1OR2-108, MACROD2, LOC100289550, DYSF, NT5C3A, CDCA7L,
SPRY1, FAM241A, IFIT3, HACD1, CD200, OTUD1, IGLC7, CXCL9, CCL3, TNFAIP6, SLC22A16, LOC220729, STRBP, IGKC, GSTM1, SCML1, CORO2B, BTG2, LINC00926, SGMS1, LRRN3, PTGS2, NQO2, STEAP4, ANXA8,
GJB6, LCLAT1, IGHE, CFAP95, SMIM24, STRADB, LINC02899, ZNF667-AS1, CD83, RSAD2, IGLJ3, TENT5C, GPR27, FECH, SLC4A1, IFIT1, BCL2A1, OLFM1, CENPW, UAP1L1, DACT1, NCAPG2, CXCL3, RETREG1, CSRNP1,
AHSP, HBM, EGR1, SNX29P2, ZNF101, TMEM123, PRINS, FCER2, EPSTI1, IGL, DHRS9, GOLGA6L5P, LOC100505656, CLEC11A, LGALSL, EPB42, PRKXP1, CYP2B6, CMPK2, IFI27, GPR160, C3AR1, PPP1R27, ZNF395, FCGR1BP,
PRELID3B, ISG15, ANKRD22, PAX5, LINGO2, PKIG, COL18A1, C1QC, PROK2, PLA2G4C, CA1, CD180, NOG, PAX8-AS1, GPR15, MLLT3, LOC100510697, LOC100505956, IGLV4-3, TMTC2, PMAIP1, SAMD9L, CHRM3-AS2, ALAS2, SLC25A37,
VPREB3, GBX1, IGK, LINC01088, MANSC1, ID2B, MIR22HG, ZBTB24, STAP1, IGKV1D-8, BCL6, HVCN1, LAMP3, RBM26-AS1, IFI44L, TLR2, CRISP3, TIPIN, IMMP2L, CCDC32, EFNA1, EGR3, SNX7, NTNG2, RBM43,
FAM224B, SLC38A11, MYO15B, BABAM2-AS1, H1-0, TNFRSF11A, CYP1B1, LOC100509550, IL12RB2, KMO, MMP8, P2RY6, UTS2, LOC100288092, EGR2, ACSL1, ARL4A, HLX, EOLA1-DT, ADM, PLAGL1, LOC158402, CD69, CYTL1, ZFP36,
CXCL8, RETN, ORM2, SLC5A5

Down-regulated or lower (296):
CENPT, CLIP2, MS4A7, LPAR5, PTP4A3, CDKN1C, RAD51D, CPA3, RNASEH2A, VNN1, FLVCR1-DT, FCER1A, LOC285628, ZNF600, SYTL2, TMC6, CST7, WDR5B, LILRA5, CDC37L1, PRR5L, TNFRSF21, METRNL, SIRAL2, STK32C,
CCDC107, PATL2, ICAM4, AFAP1, AKAP10, CCDC144BP, IFNG, GRHL1, ANXA1, TMEM176A, GPR174, TTI2, BEGAIN, DET1, RAVER2, CPED1, SMIM5, LOC100510495, NRGN, SCCPDH, DISC1, SIGLEC17P, ANKRD46, SLFN5, ABCD2,
DGKK, HDC, CDH1, FIGNL1, ZNF767P, PARS2, TUBB6, IL18RAP, PLEKHF1, GBA2, DUSP5, MCOLN2, S100P, LINC00996, DNAJB4, MGC16275, MERTK, ZNF266, TPPP3, AQP10, TNNI2, CENPU, SDSL, FBXO8, MED9,
GZMM, PLD4, CDC42EP2, CLEC4C, SH2D1A, KRT5, GZMH, ABHD15, TARP, HSPA1B, LINC00339, PDGFD, ZNF566, KCNE3, CLC, DNAJB6, YBEY, LAX1, RBP7, SPATC1L, FEM1C, POMZP3, AKR1C3, KLRC1, SIGLEC5,
ERAP2, EPHB1, CD1E, H3C10, ARSA, SNRNP40, SLA, CCDC77, DPY19L2P2, PTGDR2, TBX21, KLRD1, CXCR3, USF1, ZNF823, LINC00958, CACNA2D2, SH3BP4, MAD1L1, PLS3, COL6A2, ASTE1, FMNL2, PEX6, HCG11,
MATK, RRN3P2, NABP2, CTPS1, IL1R2, SNAI3, LOC200772, CYYR1, KCNA5, TMEM255A, CACNA2D3, ZKSCAN4, TEKT4P2, NCR3, LOC728613, VSTM1, ZSWIM9, NAP1L2, TRBV27, MYOM2, HCP5, FASLG, TREML1, ITM2C, C12orf60,
LAG3, CCR3, ADAT1, IGHG1, SH2D2A, TNFSF14, SRSF6, ZNF649, TTC16, LILRA4, ZBTB6, L3HYPDH, EPHX1, ST14, WDR86-AS1, LOC100509911, JAKMIP1, SPIB, TIGIT, CES1, UNGP2, RASD1, COL15A1, PKN1, ADAMTS1,
ZNF276, CD160, ELOVL4, BAGE4, MS4A3, KIFBP, SMG1P5, CUTALP, LOC283357, ALYREF, ZFY, LOC285835, ZNF780A, SNORA71B, NGRN, LOC100506014, SUPV3L1, A2M-AS1, DCANP1, LOC100288152, LOC100510224, ZNF880, DNASE1L3, ZNF304, LAMP5,
ZNF322P1, MYL9, PRKX, ADGRG1, CUX2, WIPI1, GCSAML-AS1, KISS1R, LOC286087, CD1C, H2BC8, ADGRD1, IL4, CEP76, UST, ZP3, FADD, S1PR5, FLT3, LOC283922, PAPSS2, ZNF831, SCGB3A1, FBLN2, PTPN4,
CHKB-CPT1B, BATF3, HTATSF1P2, HLA-DPB2, CRNKL1, KIT, FAAH, EOMES, MED21, PTGDS, ODAD3, ADAM8, XCL2, SERPINF1, AKAP12, PRF1, CCL5, ZNF565, GCNA, HLA-DPB1, STK39, LOC101929717, GZMK, LOC100507525, GPR171,
FES, UBXN8, ANKRD20A3P, KL, RYR1, FBXO30, SPRYD4, ZNF200, SERPINB2, CD8A, KLRG1, LAIR2, TIMM10, IL3RA, REEP3, UTP25, BCDIN3D, DEFA3, DDAH2, SLC7A5P1, NLRP12, FBLN5, CHURC1, MCOLN1, TMCC3,
KIFAP3, LY6G5C, SSPN, LRP11, SETP4, GNLY, TAFA1, GPR20, FCGR3A, POGLUT1, GATA2, STT3A, CCL4, ALKAL2, LOC100233156, GNGT2, KLRC4, FCGR3B, POFUT4, FOLR3, H2BC9

Gene set: schizophrenia DOID-5419 human GSE27383 sample 549
Study: GSE27383
